# CRCGN011_HEPG2_24H:F12

Organism: Homo sapiens
Source: Harmonizome dataset Carcinogenome Chemical Perturbation Carcinogenicity Signatures
Set type: small molecule perturbation
Association: gene-small molecule perturbation associations by differential expression of gene following small molecule perturbation
Measurement: gene expression by L1000 assay

DMSO perturbation at 24 h in HEPG2 (Carcinogenome)

Increased expression (41):
- ABCC5 (ATP binding cassette subfamily C member 5)
- C2CD2 (C2 calcium dependent domain containing 2)
- GPER1 (G protein-coupled estrogen receptor 1)
- UBQLN2 (ubiquilin 2)
- CHMP6 (charged multivesicular body protein 6)
- MYLK (myosin light chain kinase)
- CIAO3 (cytosolic iron-sulfur assembly component 3)
- NOTCH1 (notch receptor 1)
- PPARG (peroxisome proliferator activated receptor gamma)
- STIMATE (STIM activating enhancer)
- SQOR (sulfide quinone oxidoreductase)
- ZNF589 (zinc finger protein 589)
- CYCS (cytochrome c, somatic)
- VAV3 (vav guanine nucleotide exchange factor 3)
- SSBP2 (single stranded DNA binding protein 2)
- BIRC2 (baculoviral IAP repeat containing 2)
- ATP11B (ATPase phospholipid transporting 11B (putative))
- LYN (LYN proto-oncogene, Src family tyrosine kinase)
- MEST (mesoderm specific transcript)
- KIF5C (kinesin family member 5C)
- RRS1 (regulator of ribosome synthesis 1)
- GPATCH8 (G-patch domain containing 8)
- CHEK2 (checkpoint kinase 2)
- PMM2 (phosphomannomutase 2)
- PHKA1 (phosphorylase kinase regulatory subunit alpha 1)
- DYNLT3 (dynein light chain Tctex-type 3)
- COG4 (component of oligomeric golgi complex 4)
- PPCDC (phosphopantothenoylcysteine decarboxylase)
- LOC127933115 (uncharacterized LOC127933115)
- GABRE (gamma-aminobutyric acid type A receptor subunit epsilon)
- LOC122526780 (uncharacterized LOC122526780)
- MAGT1 (magnesium transporter 1)
- TBCCD1 (TBCC domain containing 1)
- HOOK2 (hook microtubule tethering protein 2)
- DUOX2 (dual oxidase 2)
- ATP1A2 (ATPase Na+/K+ transporting subunit alpha 2)
- GSTZ1 (glutathione S-transferase zeta 1)
- LMBRD1 (LMBR1 domain containing 1)
- MGP (matrix Gla protein)
- DYRK3 (dual specificity tyrosine phosphorylation regulated kinase 3)
- RAB21 (RAB21, member RAS oncogene family)

Decreased expression (40):
- VAT1 (vesicle amine transport 1)
- ZNF586 (zinc finger protein 586)
- DNM1L (dynamin 1L)
- HSD17B11 (hydroxysteroid 17-beta dehydrogenase 11)
- ST6GALNAC2 (ST6 N-acetylgalactosaminide alpha-2,6-sialyltransferase 2)
- TP53BP2 (tumor protein p53 binding protein 2)
- MRPS2 (mitochondrial ribosomal protein S2)
- HAT1 (histone acetyltransferase 1)
- SLC35F2 (solute carrier family 35 member F2)
- ZNF134 (zinc finger protein 134)
- WASHC4 (WASH complex subunit 4)
- GNAS (GNAS complex locus)
- SESN1 (sestrin 1)
- PPP2R5E (protein phosphatase 2 regulatory subunit B'epsilon)
- CCNB2 (cyclin B2)
- TLCD3A (TLC domain containing 3A)
- ZNF211 (zinc finger protein 211)
- ZNF587B (zinc finger protein 587B)
- ZNF304 (zinc finger protein 304)
- ARID5B (AT-rich interaction domain 5B)
- PRPF4 (pre-mRNA splicing tri-snRNP complex factor PRPF4)
- AZGP1 (alpha-2-glycoprotein 1, zinc-binding)
- DERA (deoxyribose-phosphate aldolase)
- FKBP11 (FKBP prolyl isomerase 11)
- HIF1A (hypoxia inducible factor 1 subunit alpha)
- ANKRD28 (ankyrin repeat domain 28)
- MEMO1 (mediator of cell motility 1)
- ZNF419 (zinc finger protein 419)
- DUSP10 (dual specificity phosphatase 10)
- ZFYVE16 (zinc finger FYVE-type containing 16)
- ASXL2 (ASXL transcriptional regulator 2)
- SCCPDH (saccharopine dehydrogenase (putative))
- ZNF551 (zinc finger protein 551)
- IFT81 (intraflagellar transport 81)
- TNFSF9 (TNF superfamily member 9)
- APOD (apolipoprotein D)
- CRISPLD2 (cysteine rich secretory protein LCCL domain containing 2)
- DDX42 (DEAD-box helicase 42)
- HLA-DMA (major histocompatibility complex, class II, DM alpha)
- CHIC2 (cysteine rich hydrophobic domain 2)
